GSE169152 5 V 4 IBRUTINIB HUMAN
Homo sapiens, Enrichr library RummaGEO DrugPerturbations 2025

Study: GSE169152
Set type: genes differentially expressed after treatment with a drug or compound
Resource: https://rummageo.com/

Up-regulated or higher (1672):
AASDHPPT, ABCA2, ABCB1, ABCC4, ABCD4, ABHD4, ABHD8, ABI2, ABLIM1, ABR, ABRAXAS1, ABTB1, ABTB3, ACAA1, ACCS, ACOT11, ACSL1, ACVR2A, ACVR2B, ACY1, ACY3, ADA2, ADAM10, ADAM17, ADAM19,
ADAM28, ADAMTS10, ADAMTS18, ADCK5, ADCY6, ADCY7, ADCY8, ADD3, ADGRA3, ADGRL3, ADNP, ADPRH, ADRA2C, ADRB2, AFAP1L2, AFDN, AGO4, AGPAT2, AGPS, AGRN, AHR, AIFM2, AIG1, AK3, AKAP3,
AKAP7, AKR7A2, AKT1, AKT3, ALCAM, ALDH1A1, ALDH7A1, AMBP, AMIGO2, AMOT, AMOTL1, ANGPT1, ANK2, ANKEF1, ANKLE1, ANKRD13B, ANKRD26, ANKRD27, ANKRD28, ANKRD63, ANKS6, ANPEP, ANTXR1, ANXA2, ANXA2R,
APBA1, APBB3, APLP2, APOBEC3B, APOC2, APOLD1, ARB2A, ARFGAP2, ARFGAP3, ARHGAP10, ARHGAP19, ARHGAP21, ARHGAP25, ARHGAP32, ARHGAP44, ARHGAP9, ARHGEF11, ARHGEF12, ARHGEF3, ARHGEF40, ARHGEF6, ARHGEF9, ARID1B, ARID2, ARID3B,
ARID3C, ARID5A, ARL2, ARL4C, ARL6, ARMCX1, ARMCX2, ARMCX4, ARMH1, ARPP21, ARRB2, ARRDC3, ARSD, ASAH1, ASAH2B, ASAP2, ASGR2, ASTN1, ATL1, ATL3, ATP10A, ATP11C, ATP13A3, ATP2B1, ATP2B4,
ATP2C1, ATP8A1, ATP8B4, ATPAF1, ATRN, ATRNL1, ATXN1, ATXN10, ATXN7L3B, AUTS2, B3GALNT1, B3GNT5, BACC1, BAIAP2L1, BAMBI, BANK1, BARX1, BASP1, BATF, BAX, BCAS4, BCAT1, BCL2, BCL2L11, BCL7A,
BCL9L, BEND5, BEX2, BEX3, BEX4, BHLHE41, BICC1, BID, BIN1, BLK, BMAL1, BMF, BMP4, BMPR1A, BNC2, BNIP3L, BRD3, BRF1, BRINP2, BST2, BTBD2, BTBD6, BTG3, BTN3A2, BTN3A3,
BTNL9, C11orf71, C12orf76, C15orf62, C16orf54, C17orf67, C1GALT1C1, C1orf115, C1QTNF1, C1RL, C21orf58, C22orf39, C2orf68, C5, C5orf63, C6orf141, C6orf58, C8orf48, C8orf82, CA2, CA5B, CACFD1, CACNA2D1, CACNA2D4, CACNB4,
CADM1, CADPS2, CALCOCO1, CALHM2, CALHM6, CAMK2D, CAMK4, CAMKK1, CAMSAP1, CAMSAP2, CAP1, CARD9, CARHSP1, CASP4, CAV1, CBR4, CBX1, CBX7, CCDC149, CCDC39, CCDC50, CCDC57, CCDC69, CCDC74A, CCDC88B,
CCDC92, CCL28, CCN2, CCNA1, CCNB2, CCND1, CCNDBP1, CCNG2, CCPG1, CD109, CD151, CD164, CD22, CD300A, CD300C, CD37, CD44, CD46, CD48, CD59, CD72, CD93, CD96, CD99, CD99L2,
CDC34, CDC42EP3, CDCA7, CDH2, CDIN1, CDIPT, CDK14, CDK17, CDK19, CDK6, CDKN1B, CDKN2A, CDKN2B, CDKN2C, CDX2, CEBPA, CELF2, CENPV, CERK, CFAP251, CFAP36, CFH, CGAS, CHD1L, CHMP1B,
CHPF, CHPT1, CHTF8, CHURC1-FNTB, CILK1, CKLF, CLCN3, CLCN4, CLCNKA, CLEC11A, CLEC1B, CLEC9A, CLHC1, CLIC4, CLMB, CLMN, CLU, CMTM3, CNKSR3, CNNM1, CNRIP1, CNTLN, COCH, COL25A1, COL5A2,
COL9A2, COMMD5, COMT, COPS7A, COQ8A, CORO1C, COTL1, CPEB2, CPNE1, CPNE3, CPNE8, CRB2, CREB1, CREB3L2, CREB3L4, CREBL2, CRISPLD1, CRMP1, CRTAC1, CRTC3, CRYBG3, CSNK1A1, CSNK1D, CSNK1E, CSNK1G2,
CSNK1G3, CSPG4, CST3, CTBP2, CTDSP2, CTNNA1, CTNNB1, CTNND1, CTSC, CTSO, CTSZ, CTXN1, CUL7, CXXC5, CYFIP1, CYP2R1, CYP2U1, CYP51A1, CYRIA, CYTH1, CYTIP, DAB2, DAD1, DALRD3, DAPP1,
DCAF16, DCHS2, DCLK2, DCP2, DDAH2, DDX60L, DEAF1, DECR1, DEF6, DENND11, DENND1B, DENND5A, DENND6A, DENND6B, DEPDC1, DERA, DERL3, DET1, DGAT2, DHCR24, DHFR2, DHRS4L2, DHRS7, DHRSX, DICER1,
DIPK1C, DLC1, DLG5, DLST, DLX6, DMRTA1, DNAJB6, DNAJC1, DNAJC18, DNAJC4, DNM1, DNMT3A, DNMT3B, DOCK1, DOCK11, DOCK5, DOCK8, DPP10, DPT, DPYD, DPYSL3, DRC4, DSC3, DSE, DSG2,
DST, DTNA, DTNB, DUSP22, DYNC2H1, DYNLT3, EBAG9, ECHDC1, ECM1, EDIL3, EEF1A1, EEF1AKMT2, EEF1B2, EEF1G, EEPD1, EFCC1, EFR3A, EGLN3, EIF1AX, EIF2D, EIF3E, EIF3L, EIF4E3, ELAPOR2, ELL2,
ELL3, ELMO2, ELMOD2, ELOF1, ELOVL4, ELOVL5, ELOVL6, ELP3, EMB, EMILIN1, EML5, ENC1, ENGASE, ENO3, ENPP4, ENPP5, ENTPD3, ENTPD4, EPB41L3, EPB41L4B, EPHB6, EPS8, ERBB2, ERFE, ERGIC3,
ERI2, ERP29, ESYT2, ETNK1, ETS2, ETV1, EVA1B, EVI2A, EVI2B, EXPH5, EXT1, EXTL3, EYA4, EZH1, F8A1, FADS2, FAHD2B, FAM111A, FAM111B, FAM171B, FAM234A, FAM3C, FAM43A, FAM53B, FAM78A,
FAM81A, FAM89B, FAM8A1, FANCL, FAR2, FARP1, FAT4, FBN2, FBXL7, FBXO11, FBXO21, FBXO25, FBXO32, FBXO38, FBXO39, FBXW4, FCGR2C, FCGRT, FCHSD1, FCRLA, FES, FGD2, FGD3, FGF9, FGFBP2,
FGGY, FHIP2B, FKTN, FLOT2, FMNL1, FMNL2, FMNL3, FMOD, FMR1, FN1, FNBP1L, FNIP2, FNTA, FOCAD, FOSL2, FOXA1, FOXF2, FOXO3, FOXO4, FOXP2, FPGS, FRAT1, FRAT2, FRMD4B, FRMD6,
FSCN1, FSTL1, FUCA1, FUCA2, FURIN, FUT4, FUT8, FYN, FZD1, FZD8, FZD9, GABRA3, GAL3ST4, GALC, GALNT2, GANC, GARRE1, GAS1, GAS2L3, GATA1, GATA6, GATM, GCHFR, GCLC, GCNT4,
GGH, GINS2, GJD3, GLG1, GLT8D1, GLUL, GLYR1, GMNN, GMPR2, GNAI1, GNAQ, GNAZ, GNG11, GOLGA1, GOLGA6L9, GOLGA7, GOLGA8A, GOLM1, GOLM2, GPCPD1, GPD2, GPM6B, GPR107, GPR132, GPR150,
GPR158, GPR176, GPRC5C, GPSM3, GPX1, GPX4, GRAMD2B, GRB10, GREM1, GRHPR, GRPEL2, GSAP, GSC, GSN, GSPT2, GSTP1, GTF3A, GXYLT1, GYPC, H2AX, H3-3B, HAAO, HACD4, HAUS4, HBP1,
HCLS1, HDAC1, HDAC2, HDAC5, HDGFL3, HDHD2, HECA, HECW1, HENMT1, HERC1, HEXB, HFE, HGSNAT, HID1, HILPDA, HIPK1, HIPK3, HLX, HMCES, HMGA2, HMGCL, HMX3, HNF4G, HNRNPLL, HNRNPUL2,
HOMER2, HOOK3, HOXA1, HOXA10, HOXA3, HOXA4, HOXA5, HOXA7, HOXA9, HOXB7, HOXC4, HP1BP3, HPCAL1, HPGD, HRNR, HS6ST2, HSD17B11, HSD17B12, HSH2D, HSPA4L, HSPB7, HSPG2, HTR1F, HTRA3, HVCN1,
ICAM2, ID1, ID2, ID3, IDH1, IDH2, IFFO2, IFITM2, IFNGR2, IFT172, IFT74, IFT80, IGF1R, IGF2BP3, IGFBP7, IGSF3, IKZF3, IL12A, IL12RB1, IL13RA1, IL17RC, IL1RN, IL21R, IL2RG, IL6R,
IL6ST, IL7, IMPA2, ING4, INSM1, INTU, IQCJ-SCHIP1, IQGAP2, IRAG2, IRAK2, IRAK3, IRF1, IRF7, IRF8, IRS1, ISG20, ISL2, ITGAL, ITGAV, ITGB7, ITM2C, ITPR2, JAKMIP2, JAML, JAZF1,
JCHAIN, JMJD1C, KALRN, KANK1, KAZALD1, KBTBD13, KCNA5, KCNG1, KCNK5, KCNMA1, KCNMB1, KCTD12, KCTD5, KDM5C, KDM6A, KDM7A, KHDRBS2, KHDRBS3, KIAA0232, KIAA0319L, KIAA0513, KIAA0930, KIAA1614, KIF13A, KIF20A,
KIF21A, KIF7, KIFC3, KIRREL1, KLF13, KLF3, KLF7, KLHDC2, KLHL13, KLHL14, KLHL22, KLHL24, KLHL9, KLRC3, KLRC4, KLRC4-KLRK1, KLRF2, KLRK1, KNDC1, KRCC1, LACTB2, LAMP5, LARS1, LASP1, LCA5,
LCMT2, LCP2, LDAH, LEPROT, LEPROTL1, LGALS1, LGALS12, LGALS9, LGI2, LGMN, LHFPL1, LILRA2, LIN28B, LINGO3, LIPC, LITAF, LMO2, LMO4, LMO7, LNPEP, LNX1, LOC102724560, LONP1, LONRF1, LPAR1,
LPAR5, LPCAT1, LPIN1, LPP, LRATD2, LRFN2, LRIG3, LRP12, LRP3, LRP5, LRRC1, LRRC23, LRRC27, LRRC41, LRRFIP2, LRRK2, LSP1, LTBP1, LTK, LY75-CD302, LYPD6, MAFG, MAGEF1, MAGEH1, MAML3,
MANBA, MAP10, MAP2K1, MAP2K6, MAP3K1, MAP3K20, MAP3K21, MAP3K5, MAP3K8, MAP4K4, MAP9, MAPDA, MAPK11, MAPK8IP2, MARCKS, MARCKSL1, MARF1, MAZ, MB21D2, MBLAC2, MBNL1, MBNL2, MBOAT2, MCCC1, MCOLN2,
MCRIP1, MCUB, MDC1, MDFIC, MED12L, MED13L, MEF2C, MEGF10, MEGF9, MEIS1, MELTF, METRNL, MFAP3L, MFSD6, MGAT5, MGME1, MGST2, MGST3, MICAL1, MICU3, MID2, MINDY2, MINPP1, MIPOL1, MKNK2,
MKRN1, MLC1, MLIP, MLLT3, MMAB, MMD, MMP1, MMP11, MMP14, MMP16, MMP17, MMP24OS, MNMIP1, MOB3A, MOB3B, MOCS1, MORC4, MPL, MPRIP, MPZL3, MRC2, MRE11, MRPL13, MSH2, MSH6,
MTAP, MTARC1, MTCL2, MTCL3, MTLN, MTMR10, MTMR12, MTMR2, MUSK, MVP, MXD4, MXRA7, MXRA8, MYL12B, MYO15B, MYO1B, MYO1E, MYO1F, MYO6, MYRIP, MZT2A, N4BP2, NAP1L5, NAPSA, NARS2,
NBEA, NBEAL1, NBPF20, NBR1, NCAM1, NCAPG, NCK2, NCKAP5, NCOA4, NCOR2, NCS1, NCSTN, NDFIP1, NDRG1, NDUFB5, NDUFS5, NECAB1, NECTIN1, NECTIN3, NEK7, NEK9, NELL2, NEMP2, NEO1, NES,
NETO2, NFATC1, NFATC2, NIBAN2, NIN, NINJ2, NIPAL2, NIPSNAP2, NIPSNAP3B, NKD1, NKG7, NKX3-1, NKX3-2, NKX6-1, NLGN4X, NLRP1, NLRP3, NMNAT1, NOG, NOL4L, NOP53, NOS1AP, NOTCH1, NOVA1, NPR1,
NQO1, NR2F6, NRIP1, NRL, NRM, NRROS, NRSN2, NSD3, NSMAF, NSMCE3, NT5DC1, NT5E, NTN3, NUDT12, NUDT14, NUDT3, NUP62CL, NUSAP1, OCIAD2, ODF2L, OGFRL1, OR2AG2, OR2W3, OSBPL2, OSBPL5,
OSBPL8, OVCH1, OXR1, P2RX1, P2RY1, PABIR3, PABPC1, PABPC4L, PACS2, PALLD, PALM2AKAP2, PAN3, PANK3, PAQR8, PARD3B, PARP15, PARVG, PAWR, PAX6, PAX9, PBDC1, PBX3, PBXIP1, PCDH8, PCDHGA12,
PCDHGA5, PCDHGC3, PCED1A, PCGF3, PCK2, PCLO, PCMTD1, PCNX2, PCSK4, PCSK6, PCTP, PCYOX1L, PCYT1B, PDCD4, PDE10A, PDE3B, PDE6B, PDE7A, PDGFRB, PDXDC1, PECAM1, PEDS1, PEG10, PELI1, PELI2,
PER3, PFKFB3, PFN2, PGBD2, PGGHG, PGGT1B, PGRMC1, PHACTR4, PHC2, PHF2, PHF20L1, PHKB, PHLDB1, PHLPP1, PIEZO1, PIF1, PIGG, PIP4P2, PIP5K1B, PITPNC1, PKDCC, PKIA, PKNOX2, PLA2G4A, PLA2G6,
PLAGL1, PLCB2, PLCXD1, PLD3, PLEK, PLEKHG3, PLEKHH1, PLEKHH3, PLEKHO2, PLGLB2, PLIN2, PLK2, PLOD2, PLPP5, PLSCR4, PLTP, PLXDC2, PLXNA1, PLXNB1, PLXNB2, PNPLA6, PNRC1, POC1B, POLD4, POLR1D,
POLR2M, POMC, PON2, POPDC1, PPIC, PPM1L, PPP1R16B, PPP1R9B, PPP2R5C, PPP3CA, PPP3CC, PRAG1, PRC1, PRDX2, PRELID2, PRICKLE1, PRICKLE2, PRKACB, PRKAG1, PRKCB, PRKCE, PRKCSH, PRKD1, PRKD2, PRKRA,
PRMT3, PROS1, PRPS2, PRR19, PRRC2B, PRRG4, PRSS12, PRSS57, PRTFDC1, PSD3, PTAR1, PTCH1, PTGER4, PTGR2, PTK2, PTK2B, PTPMT1, PTPN12, PTPN13, PTPN18, PTPN6, PTPRC, PTPRD, PTPRG, PTPRK,
PTPRR, PTTG1IP, PTX3, PUDP, PUM2, PYGL, QARS1, QKI, QNG1, QPRT, QSOX1, R3HDM2, RAB11FIP4, RAB15, RAB2A, RAB31, RAB34, RAB40B, RAB5B, RAB9B, RABEP2, RABL2A, RAD54B, RADX, RALGAPA1,
RALGDS, RANBP9, RAP1GAP2, RAP2B, RASAL2, RASGRP1, RASSF1, RASSF2, RASSF4, RB1CC1, RBL1, RBM12B, RCC1L, RCCD1, RCN1, REC8, RECK, RECQL5, REEP3, RELB, RFC5, RFX3, RGPD2, RGS2, RHOQ,
RICTOR, RIN3, RINL, RIPOR2, RNASET2, RNF11, RNF125, RNF130, RNF14, RNF144A, RNF150, RNF19B, RNF220, RNF24, ROBO1, ROPN1B, RORB, RPL13A, RPL14, RPL21, RPL3, RPL39L, RPS6KA2, RPS6KA3, RRAS2,
RRM2B, RTCB, RTKN, RTKN2, RTL3, RTL6, RTL8A, RTL8C, RUNX1, RUNX2, RXRA, S100A10, S100A11, S100A6, S100PBP, SAMD4A, SAMHD1, SAP30L, SARAF, SATB1, SAYSD1, SBK3, SCAF1, SCIMP, SCML4,
SCN5A, SCPEP1, SCRN3, SDC2, SDCBP, SEL1L3, SELENON, SELPLG, SEMA3A, SEPSECS, SEPTIN1, SEPTIN10, SEPTIN11, SEPTIN3, SEPTIN6, SERINC1, SERINC2, SERINC3, SERINC5, SERPINB1, SERPINB8, SERPINI2, SESN1, SESN3, SETBP1,
SFT2D1, SFTPA2, SFXN1, SGCA, SGCB, SGK3, SH2D2A, SH2D3C, SH2D4A, SH3BP4, SH3GL3, SH3GLB2, SH3PXD2A, SH3YL1, SHANK1, SHF, SHISA3, SHROOM1, SHTN1, SIGIRR, SIGLEC9, SIGMAR1, SIMC1, SIRAL2, SIRT5,
SKAP2, SLAIN2, SLAMF1, SLAMF8, SLC12A7, SLC12A8, SLC16A2, SLC16A5, SLC16A7, SLC16A9, SLC19A2, SLC23A1, SLC25A27, SLC25A6, SLC26A2, SLC27A1, SLC27A2, SLC28A2, SLC29A3, SLC2A13, SLC2A3, SLC2A4RG, SLC2A6, SLC35A4, SLC35E2B,
SLC35F5, SLC36A4, SLC37A3, SLC38A2, SLC39A10, SLC39A4, SLC40A1, SLC44A1, SLC44A2, SLC44A5, SLC4A7, SLC4A8, SLC66A1, SLC66A3, SLC67A1, SLC75A1, SLC7A11, SLC7A2, SLC7A3, SLC7A7, SLC7A8, SLC8A3, SLC9B2, SLCO4C1, SLCO5A1,
SLFN12, SLFN13, SLFN5, SLIT2, SLITRK4, SMAD9, SMAP1, SMARCA2, SMIM10L2B, SMIM14, SMIM3, SMPDL3A, SNCA, SNRPN, SNURF, SNX10, SNX17, SNX18, SNX22, SNX25, SNX30, SNX7, SNX9, SOAT1, SOCS6,
SORBS2, SORD, SOS2, SOWAHD, SOX11, SP7, SPARC, SPART, SPATA20, SPATA24, SPATS2L, SPECC1, SPIRE1, SPOCK3, SPPL2B, SPTBN2, SPTLC2, SQSTM1, SRD5A3, SREBF2, SRGN, SRPK3, SRPRA, SSBP4, SSH3,
ST18, ST3GAL3, ST6GAL1, ST7L, ST8SIA2, ST8SIA5, STAC, STAT5A, STBD1, STEAP3, STIM1, STK10, STK38L, STON1, STON1-GTF2A1L, STOX2, STX17, STX6, STX7, SUCLG2, SUN2, SUPT3H, SURF4, SUSD3, SUSD4,
SYCE2, SYNGAP1, SYNJ2BP, SYNPO, SYT1, TAPT1, TARS3, TASL, TASOR, TATDN1, TAX1BP3, TBC1D1, TBC1D14, TBC1D15, TBC1D30, TBC1D31, TBC1D8, TBC1D9, TBL1XR1, TBX18, TBXAS1, TCAF2, TCEAL4, TCEANC2, TCF12,
TCF20, TCF24, TCF7, TCP11, TCTN1, TCTN2, TEAD3, TEC, TECPR2, TENM3, TERT, TES, TESMIN, TET2, TEX15, TEX30, TFAP2A, TFE3, TFEB, TGFBR1, TGM5, THAP10, THBS3, THEMIS2, TIGD2,
TIRAP, TLCD5, TLE3, TLR1, TLR10, TLR6, TLR9, TM7SF2, TMBIM1, TMBIM6, TMC8, TMEM121, TMEM131, TMEM179B, TMEM185A, TMEM204, TMEM222, TMEM271, TMEM41B, TMEM44, TMEM65, TMSB15B, TMT1A, TMT1B, TMX4,
TNFRSF13C, TOR4A, TOX2, TOX4, TP53BP1, TPBG, TPD52, TPM4, TRAM1, TRAM2, TRAPPC2, TRAPPC6A, TRHDE, TRIB2, TRIM59, TRIM72, TRIM73, TRIO, TRIQK, TRMT11, TRMT9B, TRO, TRPV5, TSC22D1, TSHZ1,
TSPAN12, TSPAN17, TSPAN5, TSPO, TSPYL4, TTBK2, TTC14, TTC32, TTC39C, TTC9, TTLL7, TUBA1A, TUBB6, TUBG2, TUNAR, TWIST1, TWSG1, TXNRD1, UBA7, UBASH3B, UBB, UBE2D2, UBE2Z, UBL7, UBLCP1,
UBXN2B, UCK1, UEVLD, UGDH, UGT8, ULK1, UNC119B, UNC5B, UNC79, UNKL, UPK3A, UPK3BL1, URAD, USP19, USP40, USP51, USP53, UST, UVRAG, VAMP3, VAMP8, VAT1L, VAV2, VCAN, VCL,
VEGFC, VEPH1, VHL, VPS25, VPS26B, VPS28, VSIG10, VWA5A, WAPL, WASF3, WASHC3, WBP1, WDFY1, WDR11, WDR45, WDR48, WDR5B, WDR76, WDR87, WDTC1, WLS, WRN, WWC1, WWC2, XAF1,
XNDC1N, XYLT1, YAP1, YIPF5, YPEL1, YPEL3, YPEL5, YTHDC2, YTHDF3, ZBTB43, ZC2HC1A, ZC3H12C, ZCCHC7, ZDHHC12, ZDHHC2, ZDHHC21, ZDHHC9, ZFAND5, ZFP14, ZFP3, ZFP30, ZFTRAF1, ZFX, ZFYVE16, ZHX2,
ZIK1, ZKSCAN2, ZMYND11, ZMYND8, ZNF112, ZNF197, ZNF221, ZNF222, ZNF232, ZNF239, ZNF253, ZNF275, ZNF280D, ZNF292, ZNF300, ZNF311, ZNF32, ZNF333, ZNF337, ZNF345, ZNF347, ZNF35, ZNF354A, ZNF354B, ZNF423,
ZNF425, ZNF439, ZNF441, ZNF462, ZNF486, ZNF488, ZNF496, ZNF514, ZNF516, ZNF528, ZNF567, ZNF568, ZNF570, ZNF572, ZNF580, ZNF589, ZNF605, ZNF620, ZNF649, ZNF658, ZNF665, ZNF697, ZNF7, ZNF701, ZNF704,
ZNF711, ZNF714, ZNF718, ZNF740, ZNF76, ZNF763, ZNF768, ZNF771, ZNF780B, ZNF804A, ZNF829, ZNF850, ZNF862, ZNF875, ZNF879, ZNF93, ZP3, ZSCAN12, ZSCAN18, ZSCAN9, ZSWIM6, ZYX

Down-regulated or lower (1151):
GET4, USP7, SV2A, PARP1, DNAJC11, CXXC1, NPR2, SAMM50, AFG2A, ASF1B, HLA-DRB1, RRM2, TMEM183A, TRMU, CRTAM, UCMA, XPO5, ARPC5L, PPP2R3B, LMTK3, DUSP16, POP5, PINX1, B4GALT1, NCOA7,
OPLAH, IL7R, LMBR1, DHX16, FBXO33, XBP1, DHRS2, FOXN2, ST8SIA4, ARHGEF7, NR6A1, DOP1B, PPY, CXCR4, KLC3, KCNJ2, SNX19, POLR3E, RPUSD2, SLC5A3, IPO13, NT5C3B, ABCF2-H2BK1, NOP9, AKAP12,
C3orf52, DGKA, PRMT5, MRPS9, CRYBA4, NRN1, TCP1, MCM6, CTCF, SOBP, CNFN, ENOPH1, AVL9, CPOX, RAG2, CMTM8, SAXO6, RTN4IP1, TUBB2A, CD58, PRXL2C, SLC29A1, NSUN2, KLHL8, ABCF1,
GTF2A1, JDP2, RIMS3, ZSCAN5C, CSTF2, TLR4, BAHCC1, MYO5C, APOBEC3G, CCT4, BLVRA, RPS4Y2, RCAN1, AOC2, CRYBG2, MCM3, PTCD3, TXNL4A, PTGFR, POMT1, TRMT6, RABEPK, ANAPC7, LSM12, TCF7L2,
ZNF274, TTC16, SUMO2, DDIAS, ATP1B3, UTY, UCK2, RPL22L1, PMEPA1, GATAD2A, FARSA, PRKAR1B, PFDN6, TNFRSF21, HSF4, ABCC2, LYAR, GGA2, DHX33, SLC25A30, POLR1G, WWC3, PNMA1, ATP2A3, PCID2,
F8A3, CCT5, ATXN7L3, FSD1, VOPP1, PPM1F, KREMEN2, CTPS1, PPM1E, MRM1, SERPINE2, SIX5, ZNF107, LIG4, MCAM, NKD2, MTHFD1L, PSMC5, KCNS3, KCNK6, CCDC78, PSAT1, RSPRY1, CHST7, GNA13,
HPS4, LANCL2, LRIG1, ID4, SORL1, OAS3, MPP7, NUP93, DNPH1, GNB1L, CHORDC1, EIF5AL1, AKAP8, CASP7, GSPT1, EIF4A3, PDE4A, ZNF263, ANAPC5, MTHFD1, PDCD2, OAS2, MT1H, MCF2L2, PSMD11,
SOCS2, WDR46, VWCE, MYT1, SAP18, MAPK8IP3, VEGFA, WDR41, LFNG, NPY, SUGT1, NLRC5, KBTBD11, NAA15, HELLS, DAXX, GK5, ACTR8, USP5, AK4, NOL12, GNL1, ASL, ROCK1, TMPRSS3,
FKBP14, PHF21B, GAS7, URB2, MAIP1, BCL6B, COLEC12, ANAPC2, DNAH11, SGSM1, SPTY2D1, MILR1, VPS16, PGBD5, HNRNPAB, FPGT-TNNI3K, RCSD1, CTIF, XPNPEP3, SDE2, RBAK-RBAKDN, CLINT1, OTUD3, RRM1, MYCBP2,
G3BP1, GPR155, CHTOP, PCYT1A, MISP, FLT4, STIP1, LIPE, DTX1, TOMM6, SYT9, DHDDS, SENP3, KLHDC4, PER2, WIPI2, POLA2, AGO3, ECH1, RFK, ATP5MC1, ITGA6, PSMG3, CIAO1, TCERG1L,
ATF7IP2, PSMC4, AHSA1, SP4, GLTP, RIOK1, NOL10, S100A1, LZTR1, PPM1G, SYTL1, LRWD1, NNT, NFS1, GPRIN1, ZNF783, LMAN1, LDLRAD4, MRPS7, UBAP1, AAGAB, POLR3H, NLGN2, TBL1X, HPS6,
ZFYVE27, ERMP1, MPP2, RFX2, MALSU1, ZNG1A, MKRN3, ASCC3, RRN3, HLA-DRB4, EVC2, TFAP2C, FEM1B, EVL, SH2D4B, CLEC14A, HAGHL, FERMT2, PSMB3, ICAM5, NID1, DFFB, SEC23B, CHGA, SLC25A21,
PHLDA3, SLC41A1, DUS1L, CNOT12, SLC31A1, BUD23, TRPM2, AGAP1, UTRN, COPE, RAP1GDS1, MSI2, ARF1, DDX54, KDM5D, UNC13B, ATAD5, ARHGEF39, RAG1, NUP50, SCO1, SLC25A15, PPP1R18, WDR77, NANS,
CDC45, SEC14L3, EME2, TRAP1, CBFA2T3, SSRP1, ALDH4A1, FDXR, PPIA, PCSK7, RRBP1, LGALS8, ATF5, LIN9, LAIR1, SLC27A5, BCAR3, GTF3C2, EXOC6B, KCTD17, AKAP11, ERCC6L, MRPS5, NRTN, TRAF3,
ADAR, UTP14A, OXCT1, SPRYD7, NR3C2, HSP90AB1, SYNE3, PPFIA3, SATB2, RBM38, PDLIM1, CSTF1, PSMD1, NFIA, AEBP1, ITPR3, ANOS1, GFOD1, HAUS5, RASL11B, SRC, SLC25A4, FKBP11, SPPL2A, ETV5,
TMEM229B, VTI1A, CCNB3, UBQLN4, PARP14, OBI1, CD84, TIFA, MCM10, SLC6A9, SYNJ1, PXDN, MMS19, NOL3, CCNE1, PNPO, PSMD12, BACH2, ALDH18A1, KDELR2, DOK3, BMPER, PLS1, HBEGF, SEPTIN8,
ARFGAP1, TDG, MMP9, CD38, CHRDL1, CEP104, APP, LAMB1, FBXW7, METRN, CDK11B, SRRT, KIF20B, VDAC1, OSCAR, TMED4, WNT9A, ZNF844, RUVBL2, ELOVL2, MAD1L1, ZNF584, FBXO31, HERC3, PUS1,
FAF1, KRABD3, MRM2, AFG2B, USP42, RP9, MON1A, TNFRSF14, DDX47, H1-0, ACBD7, PHB1, PLAC1, ETV6, ZBTB18, NOLC1, ATP4B, GNAI3, HSPA8, TRIM26, CBX4, DNAJC12, SLC12A4, TUBB8B, PRPF4,
ANKRD10, ZNF608, RRP1B, KLK14, MRPL30, CECR2, ABCF2, GEMIN5, COL9A3, HYOU1, DOK7, DNAAF3, TIMM8A, PI4K2A, MTCH2, GLI3, PRR5, DPF1, TSPAN8, SMU1, ANXA7, RSBN1, SRBD1, PPP1CC, TLE2,
YBX2, YWHAG, SH2D5, XPO4, WDR3, CALML6, FOXO6, ESPL1, TSLIG3A, PTPRE, MSX1, CTSV, MAPKAPK2, MRPS24, TWNK, IDE, UNC13D, DBNL, TPST2, ABHD6, PDGFRA, FUS, IKZF2, PPME1, PIP5K1A,
LLGL1, VASP, SLC38A12, EMC10, ACADVL, TSLIG2, PRDM10, PPT2, EHD1, RRP9, CCT3, CSE1L, PALD1, EHD4, TTC7A, DOCK10, PANK4, SYK, RAB7A, ENDOD1, GZMA, C12orf43, SLC2A5, EBNA1BP2, OGDH,
PIK3AP1, TFDP2, ABCD3, LARP4B, DYRK3, BAG5, ABCG2, ELMO1, GRWD1, TSGA10IP, ALDH5A1, H2AZ2, PPFIA4, UTP4, GPR18, GLCCI1, TNNI3, XXYLT1, PWP2, SCML2, GNG7, FAM234B, FASTKD4, TUBGCP3, HAUS7,
TLCD4, TNFAIP3, HERC5, LATS2, NIBAN3, CLSTN3, QRSL1, GMCL1, TOR1B, GPIHBP1, UBE2E2, MYLK, ASAP1, ISM1, YKT6, GP6, POLM, WRAP73, RANGRF, APOL1, DDX3Y, NAA50, HAP1, PDXK, F8A2,
CPT1A, NXPH4, MRPL35, CRIM1, HRNR, NEDD4L, DDN, COX19, IPO11, GNL3L, TRIB3, CDK20, CYP4F2, GART, PKN3, APOBEC3D, ZBTB9, VAV3, MDM2, SPATA13, HRK, ADNP2, MACO1, CDC42BPB, TTC27,
NFYC, SHMT2, MSTO1, PCDHB14, EDEM1, WDR4, ALOX5, RASA4, NFATC4, ARFGEF2, SEC14L2, FGD4, GRK1, MYB, MFSD2A, URGCP, TUBA4A, CROT, NGLY1, RRP36, CLPB, HHLA2, GPAM, EMP2, USP38,
CHI3L2, ARHGEF25, AQP5, ASPHD2, FBL, QTMAN, BOLA3, MPLKIP, EML2, CCT6A, NOP2, SLC8B1, KANK3, FA2H, SOX18, EPHB4, PMM2, RAPGEF3, PLIN4, ELFN2, LRRC26, PDGFA, RIMKLA, OPTN, AP5Z1,
JADE1, TMEM170A, IGLL1, SMAD1, AMN, CDC25A, COASY, ECI2, TFIP11, CDC42BPA, BLMH, SETDB2, HIP1R, NT5C3A, ZFY, TAFA5, PHYH, CD9, MRPL55, EPAS1, U2AF1, L2HGDH, USP48, SCARA5, PCBP4,
CIAO3, ARF3, BTAF1, GPR162, HSPA9, CTPS2, YARS1, EPOP, SCFD2, DDX19A, CDC6, FASTKD3, ABCG1, LARP4, PLCG1, PRRT4, CHRNA10, SAP30BP, MYO10, DOCK9, CERS1, NUDCD3, CRELD2, CUL4A, PRAME,
BZW2, WDR82, GRTP1, DYM, CALM3, VMA12, SPRING1, NOP56, MFNG, FLCN, SPRED2, RIMKLB, HSBP1L1, TOE1, NSG1, TSPAN15, GRAMD1B, PFKM, CRY2, GOLGA8S, ARHGAP24, ADAMTS17, LRP11, PMS2, DDX56,
DDHD2, FCHSD2, PCNA, RFPL4A, CD24, SRRD, SLC48A1, IFIT1, MEX3A, RRS1, GDPD5, KAT2A, NXPH3, PDE4B, TRAF3IP2, DNMBP, PHF8, BCAT2, CSF2RB, KIF14, CGB5, TLE4, GALNT14, PES1, KLHL18,
PARD6A, ENO1, TACR1, AGPAT3, COG2, TRAF6, SGTA, UTP11, LTBP4, DDX39A, FEN1, GPSM1, WIPF1, SARDH, ZNF827, GPHRA, HSPE1, MTHFD2, ZMAT3, ARRB1, ATP6V1F, KTI12, SLC1A3, SPATA31A7, AIMP2,
MCHR1, IFI44, COPS3, RGS16, CD4, EDEM3, MACROD1, AP1S3, USP14, RIPOR1, DUSP6, RHPN1, ATG101, ZBED1, NAPEPLD, VAV1, KPNB1, FAM162A, CWF19L1, SARS1, PRPF19, UCHL3, PTPN7, FNBP1, FTSJ3,
CCZ1B, GRPEL1, DMWD, LRRC58, HEXIM1, GPRC5B, HAUS2, TPMT, NOC2L, ASS1, PIM2, SH2D3A, TIMM50, ADGRG5, MTCL1, FAM241A, IMMT, HSPA5, UBE2Q1, LRRC47, LRRC59, NFKBIB, MYO18B, ASZ1, EDA,
DLL3, ATAD3B, CCDC187, INO80C, ACOT2, PTPN11, NAT10, DCAF12, DLAT, EPDR1, ZNF511, RGS19, IQSEC1, DDR1, NUP42, PTRH2, OBSCN, TBP, RANGAP1, CYBRD1, EXTL2, CYP26A1, TMEM273, PAG1, OSR2,
NAPRT, SNTB1, NOP14, KLHL6, OPA3, NKAIN4, RASIP1, NHSL1, KIAA1671, UTP15, NOMO3, XPO6, COA7, KIF1C, BLNK, NUFIP1, DHX37, DHCR7, FOXO1, PLEKHA4, VPREB3, STK24, MAP2K3, KIAA0040, TFRC,
TIMCC, STYX, SEC13, EXOG, PPTC7, MRPL41, SMOC2, ZDHHC23, FABP5, ANXA4, TMCC3, JADE2, NUDT5, RITA1, CORO6, WDR36, LDLRAD3, TYMS, ZNF75A, AVPI1, GPR3, TSPAN33, DAGLB, ANXA6, ZBTB6,
GARS1, MYC, ZNF185, NDUFS6, MYH10, HS6ST1, SLC3A2, PGAM5, TRUB2, SUPV3L1, PSMD3, FECH, RADIL, AMMECR1, GCH1, ITGA5, PLCL2, CMTM7, PTGER2, PDPR, NUP58, PCDHB11, NADK, SRRM5, OGFOD1,
GPR160, TCEA2, VPS37B, PTEN, RHOBTB1, RBM26, MARS1, DIP2C, APOBEC3C, PLEKHA2, ZNF267, NR3C1, GPD1L, UBE2J1, CCNJ, F2RL3, PLAU, HEATR3, KCNN4, AP1S1, LAMTOR2, RIDA, RANBP1, SRSF9, CFAP47,
KPNA3, CYP2W1, TEF, MARCHF3, C3orf62, PITPNM2, KLHL12, ACO1, ZCRB1, NXPE3, VLDLR, ATP8B2, SOD2, TCL1A, LACTB, BRSK1, N4BP3, GBE1, PUS7L, SLC25A37, PRR3, USP36, CD79B, TRIM32, SULT2B1,
TSR1, MTPAP, OSBPL3, CT45A5, C1GALT1, LAMB4, PPA2, PARP10, CCT7, HR, STARD7, LGR5, POLGARF, PCOLCE2, CSNK2A2, KCNJ12, AK8, NRDE2, PNO1, GCNT1, ECE1, MCTP2, ZBTB21, RNF216, KMT5A,
EML6, CDK13, RUVBL1, RAB20, SHCBP1, PRKCI, LDHD, TMSB4Y, PTPN22, GLS2, UXS1, PLCB1, RHOH, MGAT4A, NXN, NAV1, TMEM131L, KIRREL2, RIC1, IPO5, CRYBG1, ZNF595, XRCC6, VSIG10L, ADGRB2,
TMEM63B, SEL1L, PRXL2B, TBC1D4, ZNF772, NDUFV1, PSMD9, KBTBD2, CLEC20A, USP18, L3MBTL2, UQCC2, CELSR3, DHX38, PSME3, SPEG, PRMT1, ANTKMT, DENND4A, TSEN54, SAAL1, MRPS34, AFAP1, ETF1, ABCB4,
ARMC10, APLN, PAQR6, PRPS1L1, THPO, MCU, EIF2AK1, DNAAF5, LRRC53, HSPA4, CPAMD8, SLC25A19, ADAMTS2, ARL16, OPALIN, RPL36AL, DECR2, PALS2, HARS1, GADD45A, USP9Y, GYG1, RASGRP2, ZFPM1, CLTC,
LRRC14B, COBL, PRKD2, SELENOI, PTGDR, DIPK2A, TBL1Y, NRBP2, NUP43, FOXRED1, EIF3B, TYW3, PURB, STK17B, SMAD6, ENOSF1, BICDL1, COL5A1, EVPL, PRKCA, SMARCA5, MAK16, PM20D1, HDAC3, KDM1B,
AQP6, GPX7, SLC6A6, TBXA2R, ZFAND2A, STX4, S1PR3, HERPUD1, PPP4R3A, CAMKV, MARS2, MTMR1, CHST12, CNTN2, SLX9, MT1X, DPH2, RRAGD, HNRNPF, ARVCF, TIGAR, KLHL7, SLC9A7, CUL9, VPS41,
RP1L1, SNTA1, CDK2, ZBTB2, MRPL16, GDF15, RAB29, HDHD3, TMEM63C, TNK2, GGCT, AK1, VPREB1, PIGU, CCDC137, POU2AF1, ADPRHL1, LONP1, CRY1, FOXP1, TOMM40, ENO2, CHFR, ATP6V1A, ATP10D,
CLTB
